# Pentamidine (isethionate)_SNU-423

Organism: Homo sapiens
Source: Harmonizome dataset Tahoe Therapeutics Tahoe 100M Perturbation Atlas
Set type: drug perturbation
Association: gene-drug perturbation associations by differential expression of gene following drug perturbation
Measurement: gene expression by RNA-seq

Pentamidine (isethionate) perturbation in SNU-423 cell line (Tahoe Therapeutics)

Increased expression (100):
VCL, IQCJ-SCHIP1, FRMD4A, KCNMA1, VIM, CD44, AKAP12, GBE1, HLA-B, B2M, IMMP2L, HDAC9, GLIS3, HMGA2, MAGI2, DST, GRIN2A, SDK1, ZSWIM6, AGAP1, PDE10A, EXT1, TANC2, BICC1, RBMS3,
CDH13, ATXN1, ZMYND8, EGFR, NAV1, ASPH, DCBLD2, NABP1, RAD51B, IFI6, STAT1, TFPI, COL6A3, TNS3, RAI14, IGFBP3, HIVEP2, FRMPD4, SPARC, SEPTIN9, TRIO, ABL2, FNIP1, MT2A, LPP,
STC2, C3, IL1RAPL1, EGR1, GOLGB1, MACF1, SMYD3, LDHA, AFF3, TMEM132D, VMP1, IFIT3, HLA-A, RPL9, FBXL7, CLIC4, INTS6, SQSTM1, IGFBP7, ANKS1B, PHLDA1, ANKRD12, PSD3, TMSB4X, ADAM12,
ITGA3, DIAPH2, PTPN12, IGFN1, TPT1, ETS1, UBE2E2, RABGEF1, NHS, SIPA1L1, SOX5, SLC38A2, RAB7A, MSN, GPC6, RPS12, CALD1, FBXO11, PITPNC1, NDRG1, MMP12, ZHX2, MAML2, JMJD1C, STC1

Decreased expression (100):
FN1, UGCG, HIF1A, GAPDH, SPAG9, ERO1A, TSC22D2, NAMPT, OGA, HSPA5, FTH1, KDM3A, RPLP1, SPTBN1, ELL2, EEF2, SOD2, PIK3C2A, LOC112694756, PGK1, WTAP, HELZ, MATR3, RLF, SFTPA2,
ANLN, ATP13A3, P4HA1, EEF1A1, TKT, CNNM2, NPEPPS, SCD, ZNF292, WSB1, TUBB, EPS8, PABPC1, ANXA2, ARRDC3, WDR45B, AHNAK, PHIP, TMEM123, TXNIP, POTEF, DEK, MXI1, GARS1, NUP153,
MAP3K2, RPS6, RBPJ, HSPD1, BHLHE40, RPLP0, NT5C2, YWHAZ, MYH9, QKI, SMAD3, NUCKS1, USP3, MARCHF6, PCBP2, SNX9, RNF145, RYBP, YBX1, MAP4K5, NAP1L1, UBE2O, GNA13, PPP1CB, SRP54,
WAC, ARL5B, YWHAE, FLNA, USP37, ARL6IP1, HBS1L, ZNF207, SERPINE1, LCORL, RPS20, MKI67, FUS, HLA-C, ESYT2, EEF1G, PJA2, TTK, RNF149, PUM2, SEPTIN7, TFG, XPO1, HNRNPH1, LMAN1
